Organism: Homo sapiens
Source: Harmonizome dataset Carcinogenome Chemical Perturbation Carcinogenicity Signatures
Set type: small molecule perturbation
Association: gene-small molecule perturbation associations by differential expression of gene following small molecule perturbation
Measurement: gene expression by L1000 assay

Increased expression (83):
GSTZ1, TXNRD1, HMOX1, ABHD4, P4HTM, ABCC5, ADRB2, MCOLN1, PPARG, FOSL1, H2BC12, SQSTM1, UGDH, ABCB6, KEAP1, LYN, CIAO3, DNAJB2, CDC20, NMU, ZW10, MAPKAPK5, ABL1, NUDT9, UBQLN2,
CCL2, KLHL21, HERC6, H2BC21, PSMB8, ALAS1, TUBB6, CTNNAL1, MVP, LAGE3, STXBP1, TIMP2, ABHD6, GTF2E2, CHN1, CXCL2, TMEM109, STIMATE, EMC3, DHX29, HSPA1A, MEST, GNAI1, GPC1, MAMLD1,
SRC, IKZF1, BAG3, KCNK1, DNTTIP2, TERF2IP, CBR1, RRS1, CDC45, GSR, INPP1, CDPF1, TMEM50A, NPTXR, BIRC2, ATP6V0B, BAG2, BZW2, SPANXB1, HTRA1, ARID5B, YTHDF1, FMO3, CLPX, WNT5B,
GATA2, CTSL, MTHFD2, RAB21, ACVR2A, ACSS3, MICALL1, PNKP

Decreased expression (83):
- CCNB2 (cyclin B2)
- HSD17B11 (hydroxysteroid 17-beta dehydrogenase 11)
- TRIB3 (tribbles pseudokinase 3)
- COG2 (component of oligomeric golgi complex 2)
- HERPUD1 (homocysteine inducible ER protein with ubiquitin like domain 1)
- PCCB (propionyl-CoA carboxylase subunit beta)
- ZNF586 (zinc finger protein 586)
- ETFB (electron transfer flavoprotein subunit beta)
- PPP2R3C (protein phosphatase 2 regulatory subunit B''gamma)
- DDX3Y (DEAD-box helicase 3 Y-linked)
- IARS2 (isoleucyl-tRNA synthetase 2, mitochondrial)
- FIS1 (fission, mitochondrial 1)
- CCDC86 (coiled-coil domain containing 86)
- TNFRSF21 (TNF receptor superfamily member 21)
- CNDP2 (carnosine dipeptidase 2)
- B4GAT1 (beta-1,4-glucuronyltransferase 1)
- TM9SF3 (transmembrane 9 superfamily member 3)
- ADI1 (acireductone dioxygenase 1)
- FGFR4 (fibroblast growth factor receptor 4)
- ST6GALNAC2 (ST6 N-acetylgalactosaminide alpha-2,6-sialyltransferase 2)
- LDHD (lactate dehydrogenase D)
- PGM1 (phosphoglucomutase 1)
- SLC2A6 (solute carrier family 2 member 6)
- TIMM9 (translocase of inner mitochondrial membrane 9)
- HMGCS1 (3-hydroxy-3-methylglutaryl-CoA synthase 1)
- HMGCR (3-hydroxy-3-methylglutaryl-CoA reductase)
- EPB41L2 (erythrocyte membrane protein band 4.1 like 2)
- NGRN (neugrin, neurite outgrowth associated)
- TRAP1 (TNF receptor associated protein 1)
- RPS4Y1 (ribosomal protein S4 Y-linked 1)
- C2CD5 (C2 calcium dependent domain containing 5)
- NISCH (nischarin)
- HYOU1 (hypoxia up-regulated 1)
- GET1 (guided entry of tail-anchored proteins factor 1)
- NNT (nicotinamide nucleotide transhydrogenase)
- PLK1 (polo like kinase 1)
- TOP2A (DNA topoisomerase II alpha)
- FDFT1 (farnesyl-diphosphate farnesyltransferase 1)
- NFKBIA (NFKB inhibitor alpha)
- TMED10 (transmembrane p24 trafficking protein 10)
- MINDY1 (MINDY lysine 48 deubiquitinase 1)
- STMN1 (stathmin 1)
- AGL (amylo-alpha-1,6-glucosidase and 4-alpha-glucanotransferase)
- DSG2 (desmoglein 2)
- DCK (deoxycytidine kinase)
- PAFAH1B3 (platelet activating factor acetylhydrolase 1b catalytic subunit 3)
- AKR7A2 (aldo-keto reductase family 7 member A2)
- IDH1 (isocitrate dehydrogenase (NADP(+)) 1)
- GFPT1 (glutamine--fructose-6-phosphate transaminase 1)
- ERO1A (endoplasmic reticulum oxidoreductase 1 alpha)
- SYNE2 (spectrin repeat containing nuclear envelope protein 2)
- KDM3A (lysine demethylase 3A)
- PYCARD (PYD and CARD domain containing)
- TSPAN6 (tetraspanin 6)
- PECR (peroxisomal trans-2-enoyl-CoA reductase)
- ITGB1BP1 (integrin subunit beta 1 binding protein 1)
- HADH (hydroxyacyl-CoA dehydrogenase)
- CRTAP (cartilage associated protein)
- S100A1 (S100 calcium binding protein A1)
- ICAM1 (intercellular adhesion molecule 1)
- TM4SF5 (transmembrane 4 L six family member 5)
- PXMP2 (peroxisomal membrane protein 2)
- BNIP3L (BCL2 interacting protein 3 like)
- GPR137B (G protein-coupled receptor 137B)
- SOAT2 (sterol O-acyltransferase 2)
- MACF1 (microtubule actin crosslinking factor 1)
- MYO10 (myosin X)
- OXA1L (OXA1L mitochondrial inner membrane insertase)
- KIF14 (kinesin family member 14)
- CD320 (CD320 molecule)
- DYNLT3 (dynein light chain Tctex-type 3)
- TSPAN4 (tetraspanin 4)
- TOPBP1 (DNA topoisomerase II binding protein 1)
- HMGA2 (high mobility group AT-hook 2)
- SLC5A6 (solute carrier family 5 member 6)
- STK25 (serine/threonine kinase 25)
- CRK (CRK proto-oncogene, adaptor protein)
- PLCB3 (phospholipase C beta 3)
- BNIP3 (BCL2 interacting protein 3)
- NIP7 (nucleolar pre-rRNA processing protein NIP7)
- DUSP6 (dual specificity phosphatase 6)
- VEGFB (vascular endothelial growth factor B)
- AGMAT (agmatinase (putative))

Set: CRCGN010_HEPG2_24H:G17
withaferin-a 1.25 um perturbation at 24 h in HEPG2 (Carcinogenome)
